Set: CPC006 WSUDLCL2 6H-nsc 23766-160.0
Species: Homo sapiens
Database: Enrichr library LINCS L1000 Chem Pert
Set type: genes differentially expressed after treatment with a drug or compound
Resource: https://clue.io/

Up-regulated or higher (48):
ADCY2 FSD1 DERA TMEM80 ALDH9A1 TWF2 PVALB ABCC6 HBB PPP4C PVR EPHA3 FZD2 CCKBR CADM4 MTCL1 ENOPH1 ALDH3B1 GALNT3 CDC45 EFHD1 PTPRF SIKE1 APOE CMAS
BNC2 ARHGAP33 TDRD3 AIRIM ZNF10 ASPH CD3E GPALPP1 AVIL APOOL CYP2E1 NR3C1 PTK2B ACOX1 HNF4A PCDHA10 ALDH6A1 KRT18 CLEC16A PLCE1 PLK1 HOXA2 NR2E3

Down-regulated or lower (57):
- LGALS8 (galectin 8)
- KAZALD1 (Kazal type serine peptidase inhibitor domain 1)
- DGKG (diacylglycerol kinase gamma)
- PMP22 (peripheral myelin protein 22)
- HMGCS1 (3-hydroxy-3-methylglutaryl-CoA synthase 1)
- ABHD2 (abhydrolase domain containing 2, acylglycerol lipase)
- ZNHIT2 (zinc finger HIT-type containing 2)
- ATP2A3 (ATPase sarcoplasmic/endoplasmic reticulum Ca2+ transporting 3)
- DOCK6 (dedicator of cytokinesis 6)
- BUB1 (BUB1 mitotic checkpoint serine/threonine kinase)
- PPP1R12B (protein phosphatase 1 regulatory subunit 12B)
- BMP7 (bone morphogenetic protein 7)
- RXYLT1 (ribitol xylosyltransferase 1)
- ERO1A (endoplasmic reticulum oxidoreductase 1 alpha)
- BZW1 (basic leucine zipper and W2 domains 1)
- DPF2 (double PHD fingers 2)
- HNRNPL (heterogeneous nuclear ribonucleoprotein L)
- GATA3 (GATA binding protein 3)
- NPBWR2 (neuropeptides B and W receptor 2)
- CCNF (cyclin F)
- NSUN6 (NOP2/Sun RNA methyltransferase 6)
- ALPK1 (alpha kinase 1)
- DNASE2 (deoxyribonuclease 2, lysosomal)
- BIRC3 (baculoviral IAP repeat containing 3)
- NOTCH1 (notch receptor 1)
- RAB11FIP2 (RAB11 family interacting protein 2)
- IL16 (interleukin 16)
- ZNF783 (zinc finger protein 783)
- ANO10 (anoctamin 10)
- ZNF148 (zinc finger protein 148)
- KCNK15 (potassium two pore domain channel subfamily K member 15)
- VIPAS39 (VPS33B interacting protein, apical-basolateral polarity regulator, spe-39 homolog)
- NRG1 (neuregulin 1)
- NALF2 (NALCN channel auxiliary factor 2)
- FGFR1 (fibroblast growth factor receptor 1)
- DDX49 (DEAD-box helicase 49)
- ABCC6 (ATP binding cassette subfamily C member 6)
- ASMTL-AS1 (ASMTL antisense RNA 1)
- FPGS (folylpolyglutamate synthase)
- UBE2C (ubiquitin conjugating enzyme E2 C)
- EPS8 (EGFR pathway substrate 8, signaling adaptor)
- LDB3 (LIM domain binding 3)
- GRM2 (glutamate metabotropic receptor 2)
- EVL (Enah/Vasp-like)
- ZNF586 (zinc finger protein 586)
- ZSCAN5A (zinc finger and SCAN domain containing 5A)
- CYP2R1 (cytochrome P450 family 2 subfamily R member 1)
- ZWILCH (zwilch kinetochore protein)
- RRN3 (RNA polymerase I transcription factor RRN3)
- GOSR2 (golgi SNAP receptor complex member 2)
- CISD1 (CDGSH iron sulfur domain 1)
- RAI14 (retinoic acid induced 14)
- SYT1 (synaptotagmin 1)
- KDM4B (lysine demethylase 4B)
- DLEC1 (DLEC1 cilia and flagella associated protein)
- ADRA1A (adrenoceptor alpha 1A)
- MELK (maternal embryonic leucine zipper kinase)
